Gene list: CRCGN017_MCF10A.TP53.M_24H:E09
Species: Homo sapiens
Database: Harmonizome dataset Carcinogenome Chemical Perturbation Carcinogenicity Signatures
Description: rotenone 11.33 um perturbation at 24 h in MCF10A.TP53.M (Carcinogenome)
Set type: small molecule perturbation
Association: gene-small molecule perturbation associations by differential expression of gene following small molecule perturbation
Measurement: gene expression by L1000 assay

Increased expression (230):
PTGS2, SQOR, TNIP1, TP53BP2, STXBP1, COMP, IGFBP3, WIF1, RELB, TICAM1, MSRA, SLC2A6, CXCL2, SNAP25, IL1B, STAP2, DUSP14, CHIC2, GPER1, TIMP2, ALAS1, SYNGAP1, UGDH, SLC75A1, NCK2,
CAB39, PPARG, CDCP1, SLC37A1, YIPF1, TPM1, APOBEC3F, CXCL3, ZNF586, MYH9, PLOD3, KLC3, SERPINE1, CHAC1, FGFR4, OSBPL2, MYL9, ERVMER34-1, SMIM40, KCNK1, H2BC12, IGHMBP2, WDR44, PPP2R5B, GNL1,
PIEZO1, ZC3H12A, AVEN, CAB39L, RAB11FIP2, ATOSB, ASAP2, CCL20, SLC25A14, TNFAIP1, MMP1, CEMIP2, GARS1, IL15RA, VRTN, STK10, CSF3, CYP2W1, FAT1, ADRM1, ISG15, SNCA, PDZD8, KIF25, RASL11B,
SLC6A11, TAGLN3, PLXNA1, LRRC59, PCGF3, ISG20, CTSZ, PARP12, COL17A1, SEMA6B, IL1A, CES3, NUP93, OR10H1, CIRSR, KCMF1, GRB7, PLAU, RIPOR1, BIRC7, RIPK2, ARHGAP8, SAMD14, WNT5B, PCDHB13,
KRT3, ODAD2, CTTN, MAPK3, BMPR2, PHF13, EPN3, DLGAP4, WWC2, WNT7A, BCORL1, IER3, TRAF3, SNCB, TCIRG1, SLC12A4, BDKRB2, CNIH4, GNA15, MARCHF2, OTUB2, CCDC85C, CBARP, SCT, MAP1LC3B,
SBNO2, SEMA3C, PLD2, GPC1, SLC26A1, ADRA2C, MMP9, TGFA, CDPF1, RUNDC3A, ZDHHC14, NSG2, CDH22, UBTD1, XKR8, TMEM184B, SPINT1, THBS1, IFNGR2, ZMPSTE24, NT5E, ANKRD40, NECAP1, NOTCH1, MAP3K11,
TXNRD1, MADCAM1, CD177, PTPRS, STMN2, CAV1, TERF2IP, NTAN1, CRIM1, OSBPL3, PLA2G15, MINDY3, CCND3, CTNNB1, SLC7A10, XPNPEP1, LIMS2, SH2B3, RAB6B, IL20RA, MACO1, ACTR1A, TRIM36, BAMBI, JMJD6,
RTCA, MTFR1, DEF8, MORN1, TM6SF1, GRAMD2B, CACNA1B, EXD3, RALA, DHX32, RNLS, TP53TG5, PSEN2, SIPA1L3, NADSYN1, GPRC5D, LAMC2, ACOT9, IP6K2, MMP24OS, GLRX, BMP2, CTIF, TMBIM1, SLC12A5,
ADCYAP1R1, IFT54, DBN1, DDX41, ZSCAN2, POMT2, ITFG1, CD74, GAS6, PLAUR, RAMP1, H2BC21, FHIP2B, GCC1, FRYL, EMC7, LRP10, LETM1, TES, PODNL1, RAB9A, SOX4, LRRK1, PIGU, CXCL1,
RPS6KA2, PHLDA2, DNAH7, IL4R, TOM1L2

Decreased expression (259):
UBE2C, TOP2A, CDK1, NUSAP1, CDC25B, HOXA5, KIF11, ANXA2, KHDC4, UQCR10, HADH, RFC2, CDK4, CLPX, PSRC1, ASF1B, NEIL3, PSMB8, SESN1, TIMM9, NLRP4, ADI1, USP1, DNAJC15, PUF60,
MAD2L1, CDCA4, B4GAT1, ASPM, CD58, DDIT4, CCNA2, GRWD1, EZH2, GNPDA1, CENPA, FOXRED2, EAPP, MELK, NAT10, AURKB, PSMG1, KIF14, PLK1, HMGB2, PITX1, SNX5, PIMREG, TSC22D3, CASC3,
ANKRD10, FBXO5, STMN1, CIRBP, BLCAP, RACGAP1, ETFB, CDC45, CCNB2, SLC37A4, DLGAP5, RPA3, NCAPG2, DNAJA3, TRMT5, GINS1, CCNF, ETV1, SPDL1, NUP133, TSPAN6, TOMM70, PRKCD, BTN3A2, SOBP,
LACTB2, TMED10, HNRNPF, SPPL2A, PRKAG1, OXSM, TMEM186, CEP55, CDC6, MRPL12, APEX1, PCNA, TTC31, DCK, RBKS, HMMR, DEK, WDR5B, CDC37L1, GATD3, BOLA1, PRUNE1, FEN1, ATP1B1, CPVL,
DBF4, ADGRE5, TTK, PPP2R3C, ITGAE, DSN1, ERAP2, MCM9, MEPCE, SUCLG2, ACADM, OXA1L, SDHC, ZNF571, DTL, KIF15, EED, HMGN1, HLA-DRB3, NCAPD2, ANAPC1, PTCD3, SPTSSA, NEK2, GEMIN2,
BIRC5, GTPBP8, AP5M1, EHHADH, METTL17, YEATS4, SDR39U1, FIS1, PPA2, TRAT1, PSME1, RBL1, CDKN3, SPG21, COMMD10, KANSL2, PACSIN3, KIF23, TMEM267, DDX50, MDH1, SHMT1, KANSL1, HDHD3, DDB2,
RMI1, PGM1, NDUFB6, TPX2, DEPDC1, SULT2A1, TBC1D10C, SLC35H1, FAM216A, TOPBP1, HPD, CPNE3, MRPS16, TFAM, COQ6, HOXA10, TARP, NISCH, SUPT16H, PBK, ADH5, MIS18A, ZBTB35, EPM2AIP1, MRFAP1L1,
MIS12, MCM3, NLRP2B, APOM, DET1, ESPL1, RFC3, RXRA, DNA2, ATP10D, CKS1B, BBS10, POLE3, C2CD5, GMPR2, TIMM8A, ARL6IP1, CDT1, SORL1, EFNA4, MLH1, TMEM38B, PRC1, CUTC, TFB2M,
SUV39H1, PEX11B, OIP5, PSIP1, MPHOSPH9, CHEK2, ATAD2, NCOA4, CXCR3, CD2, GMCL1, CENPS-CORT, GCDH, CSTF1, PUS1, LOC124900388, SRP54, MBIP, PIK3R1, CRTAM, MRPS18B, TMEM258, ZWINT, CDKN1B, CKAP2,
NPC2, ALG6, RBM14-RBM4, HJURP, LDHD, TRMT61B, HSD17B11, MRPS14, PM20D1, NNT, CISD1, THYN1, KDM3A, ACY1, GOLGA4, GLDC, THAP10, MTTP, MS4A6A, F2R, SPC25, LSM4, GET1, ZDHHC6, TCEAL4,
MRPS33, BCHE, GTF2A2, AGMAT, TMPO, SSR2, HSPA1A, POLR3K, BET1
